# RASL10B

Organism: Homo sapiens
Source: CM4AI KOLF21J CRISPRi Gene Perturbation Atlas, Harmonizome

Up-regulated genes (239):
ABCG8, PTTG1IP, RFTN2, IFIT2, CABYR, PDSS2, FPR1, AKNAD1, CASR, BTC, MAP3K19, CIITA, C1QTNF9, GLT1D1, CFB, ICAM2, LRRTM3, CLNK, MAGEA2, PRSS55, TAS1R1, MCOLN3, SPDYE4, USP20, SEPTIN4,
DHX8, CARD16, GABRA6, ROPN1L, EMB, PSKH2, CDH22, C1QTNF8, SLC6A2, TGM4, KLF2, MB, MS4A14, UTS2R, NAPSA, GSC2, CTRC, NRN1, PI15, MRPL32, MUCL1, KLK8, KHDC3L, RPE65, TEX12,
CARD11, TIAM2, CYP17A1, PALLD, DIRAS3, RFX6, ATE1, B3GNT8, RGPD3, APLN, ZNF492, CNTN6, VEPH1, SGCB, MYO5A, DDN, ADGRG3, HHIPL2, RIBC2, NSA2, POU4F1, TUBA4B, SYT6, BCO2, CD8B,
FRAT1, LRRC25, CD244, PPP1R3C, LCT, STRIP2, WEE2, MAP3K7CL, BDKRB1, APOC2, NAA11, EVPLL, SLC35B2, TEX53, NANOS3, PSMA8, LY86, TBCA, C19orf33, TTC24, KRT27, AGT, SLC6A4, CEBPE, CEP20,
CACNG4, ARHGAP15, PSMB3, MTHFR, LYAR, TDRD7, GPR12, URB2, STAP1, TP53BP1, ADAM17, TPRX1, AKAP5, ART1, CBLN3, ADAD2, NBPF10, ANKRD36C, SERINC4, KLLN, RHOJ, SDSL, ADGB, ATOH8, OR14A2,
SLC9A7, FAT4, FAM131C, MYO1A, NPIPA7, SALL3, ZNF791, DDC, DNMT3L, ASB10, CYP1B1, RPL7, HTR3D, SPATA46, SAMD5, VCX3B, PRKAG1, SLX4IP, EBF4, GIPC3, F2RL3, VSX2, ASCL5, TGFBR2, GPR132,
LGALSL, TRIM63, SLC47A2, LIX1, LRIF1, KAZALD1, DQX1, IRF5, ADH4, POSTN, BTBD16, EDAR, DNMT3B, ASB15, LOC124906010, NKX2-5, NEU4, ERN2, MADCAM1, UBE2N, DYNAP, CHRNA3, IRF2BP1, GPR50, TRPV3,
NKX3-2, MFNG, ASB12, GJB4, ZNF79, TNFRSF6B, FBP1, CAMKMT, DRD1, SPINT4, PHF21A, C2orf66, NPIPA9, ACOT7, GOLGA3, NKD1, PRDM1, ADRA1B, HNRNPA0, MT1A, FYB1, FAM180A, ELAVL4, PRM1, CFHR5,
EI24, RIIAD1, CYP27B1, FOXJ1, NHLRC4, SBK3, IGFBP1, C1orf146, SPEGNB, DPEP2NB, UNC13C, AMPD1, CYBB, MROH7, DRC7, NR5A1, LST1, P2RY14, SPDYE6, PRSS35, ALAS2, SQOR, FFAR4, H1-8, SLC25A5,
SLC38A8, FAM163A, ZNF367, TUBA3D, PMP2, PITX1, TBXT, TRPM8, MMRN1, SLC28A3, SLC36A3, MYBL2, CXCR4, PHTF1
